# Rbfox1-Nestin Hippocampus GSE96722 1

Organism: Mus musculus
Source: Enrichr library RNAseq Automatic GEO Signatures Mouse
Set type: genes differentially expressed between conditions of a GEO RNA-seq study

Up-regulated or higher (250):
Slc38a10 Arfgap3 Gxylt2 Lrpap1 Pim2 Faap20 Arhgef7 Igfbpl1 Zfp703 Cacna1h Gldn Trak2 Rev3l Stk40 Blnk Serpinf1 Hsbp1 Bgn Matn2 Pi4ka Cmip Ap1s1 Syt13 Prss57 Dbh
Glra1 Krt6a Clec18a S100a10 Hivep3 Slc6a17 Wnt7b Drd4 Med15 Slc23a2 Cxcr4 Klf10 Dusp18 Sgsm1 Sez6 Aldh1l2 Csmd2 Rnf149 Mcm5 Fgf11 Ssbp3 Macroh2a1 Pakap Pik3r6 Tpt1
Mfap4 Ccn4 Tnc Slc4a10 Pde2a Tagln3 Ece1 Podxl2 Igfbp6 Col1a1 Grhl3 Mfsd12 Ubtd1 Nptxr Otop2 Skil Slc7a4 Arhgap1 Sstr5 Col6a1 Acvr1c Mims2 Zmiz1 Dmp1 Syt5
Olfm4 Arhgap36 Homer3 Rtn4rl1 Rbpj Xpr1 Vstm2b Celf4 Dok5 Crip2 Gm3534 Pip5k1c Tenm4 Serpina12 Dsg1c Plb1 Plekha2 Gfap Prkag2 Col18a1 Ecel1 Chga Prkar1b Dzip3 Odc1
Cd1d1 Slc25a42 Ptprf Racgap1 Ifitm1 Gvin1 Igfn1 Prss23 Ap2a2 Col3a1 Coro1c Cda Phospho1 Sdk1 Kcnk1 Phka2 Prlr Dusp14 Gdap1l1 Krt1 Sstr2 Gm28035 Necab1 Nbl1 Mmd
Scube1 Krt75 Fbln2 Cotl1 Nrg3 Lmntd1 Anxa11 Tpt1-ps3 Insyn1 Plbd2 Aqp1 Col1a2 Lrp8 Reps2 Arhgdib Kctd6 Cnih3 Ccdc88c Tpm1 Sez6l Col5a2 Trnp1 Ddost Vps37b Ensa
Rin3 Stra6 Trpc4 Sec24d Slc26a4 Padi4 2410002F23Rik Sh3bgrl3 Atp6v1b2 Slc24a4 Amz1 Spata31d1e Efr3b Sds Crtac1 Smarca1 Pmepa1 Ankrd50 Sardh Slc7a8 Pfkp Acly Atp6v1a Serpine1 Serinc2
Sema3a 4930470P17Rik Rara Dgat2 Peg10 Ctnnb1 Ache Sema4a Smyd4 Slc6a7 Ccsap Slc20a1 Svop Fam163b Sprn Tmsb10 Rftn1 Slc14a1 Cyb5r1 Emid1 Itpkc Nudt11 Npy Fam43a Cacna1g
Ly6g6e Cadm3 Inhba Dgkz Snap91 Megf6 Drd1 Mapk12 Grp Tmem91 Lrrc55 Rbfox2 Trib2 Bmp3 Rimbp2 Ackr3 Creb3l2 Serpina3g Zdhhc2 Cdkn1a Rprm Nnmt Ncan Neurod2 Sel1l3
Dclk1 Ago2 Pde4a Uchl1 Pfkl Gm9821 Pcsk5 Tmem94 Adamts6 Chl1 Chst1 Rgs10 Lpin2 Mcemp1 Sox11 Cdk18 Kcne5 Iglon5 Gpr68 Angpt2 Gal Pcolce Bst2 LHFP Ubash3b

Down-regulated or lower (250):
5730409E04Rik, A530084C06RIK, Abca8a, Abcb1b, Abcc8, Abracl, Acot5, Adamts4, Adamts1, Adcy1, AI464131, Aif1l, Aifm3, Aldh2, Aldh6a1, Alox12b, Ankrd63, Anln, Ano3, Aqp11, Arap2, Arhgap12, B230217C12Rik, B3galt5, B3gat1,
B3gat2, Baiap2l2, BC030499, Bcas1, Bcl6, Bean1, C3, Ca4, Camk1d, Camk2n1, Camkk2, Capn5, Carhsp1, Ccdc85a, Ccp110, Cd83, Cdc25b, Cdhr1, Cers2, Clcn2, Cldn11, Cldn22, Clec1a, Clec9a, Cntnap1,
Cntnap2, Cpne8, Csrp1, Ctdspl, Ctxnd1, Cxcl12, Cygb, Cys1, Cyth1, Daam2, Dab1, Dcph1, Diaph1, Dll1, Dock11, Echdc2, Ecm2, Egfem1, Enpp2, Hlf, Epb41l3, Ephx1, Epop, Erbb3, Evc,
Evi2a, Ezh1, Fam163a, Fat4, Fbxo27, Fgf16, Fhip1a, Flot2, Flt3, Foxo1, Frzb, Fut2b, Fyco1, Galnt6, Gatm, Gfra2, Gjc3, Gldc, Glul, Gm12879, Gm3298, Gmnc, Gpr12, Gpr63, Grb14,
Grhpr, Gstm1, Gstm5, Hipk4, Htr1f, Igdcc3, Igsf1, Il27ra, Inha, Itga4, Itga7, Jade2, Jag1, Jph4, Kcnab1, Kcng3, Kcnh7, Kcnk4, Klhdc7a, Lamp5, Lcorl, Lgi3, Lhx9, Lratd2, Lrrn3,
Luzp2, Lypd1, Magee2, Mal, Map6d1, Map7, Mkx, Mobp, Mog, Myrf, Nat8l, Ndrg1, Nkd2, Cnp, Npy2r, Ntf3, Ntn5, Ntng1, Nup62cl, Nwd1, Ogfrl1, Ogn, Onecut1, Otud7b, P2rx5,
Panx2, Pcdhac1, Pde7b, Pdyn, Per3, Pex5l, Pgm5, Phgdh, Pip5k1b, Plekhb1, Plekhg3, Plp1, Plxna3, Plxnb3, Pnck, Pnkd, Ppp1ccb, Prelp, Mbp, Prkcb, Prkcd, Prkdc, Prrt2, Prx, Pxdc1,
Ramp2, Rasd2, Rasgrf2, Rassf2, Rbfox1, Rbm24, Reps1, Rffl, Rfx1, Rims1, Rnf13, Rph3a, Rpusd1, Rtl3, Scara3, Scgn, Scn1a, Scn4b, Scnn1a, Sdf4, Sec14l5, Selenbp1, Sema4f, Serpine2, Slain1,
Slc27a2, Slc36a4, Slc44a1, Slc44a5, Slc48a1, Smim17, Snx33, Sord, Sort1, Sowaha, St3gal1, Stc1, Stc2, Stk26, Synm, Sypl2, Tdo2, Tef, Tex15, Tgfa, Thbs3, Thsd7a, Tmcc3, Tmem131l, Tmem171,
Tmem278, Tmem63a, Tox3, Tpd52l1, Tppp, Tprkb, Trf, Trim37, Trpa1, Tsc22d3, Tspan18, Tub, Txnip, Ugt8a, Upp1, Usp54, Vamp1, Vwa3a, Vwa5b1, Vwa5b2, Wdr97, Wnk4, Wnt9a, Zfhx4, Zfp239

Study: GSE96722
